Organism: Homo sapiens
Source: Enrichr library L1000 Kinase and GPCR Perturbations
Set type: genes differentially expressed after knockdown, knockout, mutation or overexpression of the named gene
Resource: https://clue.io/

Up-regulated or higher (300):
FAM153A, ZNF669, MED14, METTL8, NTSR2, PPARD, ZNF446, NFATC3, VEZT, HECW1, FEM1B, P2RX3, ARL3, GARS1, RPS23, IGH, WSCD2, RPL37A, OR2F2, CTLA4, MZT2A, FSCN2, GOLGA4, ZER1, LRRTM4,
CYRIA, SPAG8, DRICH1, DLG3, GRIN2B, TAF6L, KRT32, PMS2P3, PHAF1, LRRC40, NLGN3, STAP2, DUSP21, TLE4, IBTK, SHANK1, PTBP1, ANKRD53, PUS3, WIZ, NCF1C, SLC16A7, RPS24, C9ORF38, SCG5,
MYBBP1A, DLGAP2, APC2, SLC4A3, RFX1, CTSG, RNPS1, TRPM2, AGR2, RPRM, NCSTN, KIF25-AS1, DYSF, RAD50, EMX1, NRIP2, LILRB3, LRRTM2, PDGFA, ROBO4, ADRA2B, TSSK2, IL36G, PLCB3, SLC9A3,
FAM182B, MMP17, ST6GALNAC5, GPNMB, CRX, SAFB2, BRCC3, CHD1L, RAB11B, MBD1, HES2, BICDL1, PTCD1, CHPF, MPP2, CSNK1G1, TASL, SLITRK2, GTF2F1, TRABD, BRSK2, SLC5A4, MIP, MSI1, APOBR,
THAP3, RAB21, B3GNT3, ERCC5, NCR2, SHISAL1, ICAM3, OPRK1, PDX1, TAS2R1, ARL6IP4, KDM6B, DNAAF5, ZNF701, SYT12, HS3ST1, CDH4, GLRB, ISOC2, TRMT61A, SZT2, ZNF787, LSM7, RPL19, GPR88,
TMEM8B, PLSCR2, PCDHB13, ZNF79, LRRC3, HESX1, C22orf31, GSC2, ATG14, IGHA1, OCLM, VWF, NF1, STXBP5L, HRH2, PCDHGA3, ZNF337, THPO, IL5RA, WRNIP1, TMEM94, RBM17, ZNF221, TSHZ2, POU3F2,
ST7L, PRDM16, TCFL5, GPR45, SLC1A6, RBBP6, CDHR5, DGCR5, LOC155060, SAA3P, PPP2R2B, SAMD4B, SH3GL3, SNIP1, RHPN1-AS1, RBKS, MASP1, CYP2A7P1, PDE7B, CNGB1, HTR1E, ERC2-IT1, RNF17, SLC4A10, DTNB,
TLN2, PSG9, PRKAG2, KIFC3, JPH3, KIR3DX1, RXFP3, KCNQ3, ENTREP2, KLHL35, RUSC2, B9D2, MILR1, CARS1, PTMS, NCAPH2, ARHGEF15, RS1, MKRN3, EIF4G3, PLXNB2, DYRK1B, PCDHGA8, PCNX2, CSK,
NBR2, TAS2R10, ZNF692, KHDC4, EEF1AKMT2, RALYL, GNG7, ZFTRAF1, GRK5, SLC50A1, TOX4, CACFD1, RABL6, EIF4E2, UCN, CENPO, GRIK1, WFDC8, ARHGDIG, C3orf36, GPR75, XYLB, EFNB1, TRBV10-2, SEC63,
TFAP4, PPP6R2, FLJ42627, KIAA1614, OGFR, C1orf35, GJA3, AIRIM, ZNF93, POLR1B, PRPF40A, TACR1, PQBP1, RBP3, CRHBP, DSPP, FKBP8, LOC100130741, ARL14, TRPV5, DLGAP4, MID2, ACE, KCNG1, PEX16,
GABRA4, HTR7, ADAMTS20, FILIP1L, SMR3B, ZNF821, SIGLEC8, HACL2, CC2D1A, TOB2, PRDM10, DIP2A, OSBPL7, ARID5B, CACNA1C, FAM182A, MAP2K2, DNAH2, SMIM7, TARS2, CYP2W1, CCT8, SNRK, LOC100288594, RREB1,
NGB, NHLH1, GBX1, AICDA, KCTD17, SPTBN2, WDR74, SCN8A, SCAND2P, POFUT2, ZBTB7A, RAPGEF1, TSR3, NPY4R, TREX2, KIAA1654, CELA2B, KRT33B, MAPK4, LMX1B, ACOXL, RTEL1, LINC02249, MAU2, DYM

Down-regulated or lower (300):
DACT1, SNX11, PMM2, BPGM, ALG13, HCRTR1, SLC2A8, ZC3HAV1, RNF8, AVL9, TAAR3P, RAB5A, CST1, TSC22D4, SDF4, GYS1, AIFM1, CASQ2, RBM38, SKIC8, DPY19L1P1, BCKDHB, TIAM1, MAPK8, EPB42,
RPP30, SMIM2, PRDM13, HIGD1A, HMCES, SNAPC5, ABL1, NXPE3, ATP5MG, INSL4, SHOC2, PAX4, EDRF1, TBCC, GP2, ZNF507, GLRA1, SS18L2, PTPN21, CASP2, PITX1, AMOT, JADE2, PLEKHH3, CYP2F1,
FOXE3, RORB, STAU2, DYRK2, CLASRP, ADAM12, TIGD6, IFNA8, ASCL2, UTP20, TSSK1B, HOXB7, PTER, KAT8, SLC35F2, RWDD2B, LRRC20, TMEM109, CEP70, SQSTM1, CD28, METTL4, CCSER2, GABPB1, PXN,
CCND3, KDM4D, MTX2, CLCN2, DGKE, CNKSR1, ABHD3, KRTAP1-3, DHFR, PER2, IDE, LYZL6, ME1, CRISP3, PDE12, TAS2R16, MTMR12, RRM2, RBMY2FP, SAGE1, KRT38, ZNF318, ARSB, KDELR2, MTMR4,
MFAP3, CCDC59, RHBDF2, MRPL49, GIN1, ZSCAN12, GSTM1, ELK4, HACD1, IL2RB, TATDN2, HEATR3, MATCAP2, KAT5, NPAS3, HNRNPH3, PPIA, C11orf68, ADAM20, CBR1, COX6A1, ABITRAM, SENP5, PRUNE1, HSF2,
IMPDH1, USP14, M6PR, RWDD2A, INTS5, TRAK2, CKS1B, CASQ1, KIF18A, CLK3, PPARGC1A, PTGDR, SNX16, MRPS18B, GRID2, PARVA, TECTA, DOT1L, CDC25A, GCFC2, PSMD7, CEP97, ATMIN, NPAP1, CLSTN1,
DAZAP2, HTR7P1, AIMP1, SAR1A, PSMB1, RBL2, KRT36, C1orf50, IDS, NRG2, ZNF355P, DHX8, PAPOLA, GZMB, EPB41L2, PHF2, TNFRSF25, DOCK5, IDI2-AS1, CTCF, CRHR2, WDR82, DIMT1, PGAM2, WDR33,
MAP6D1, CS, MKLN1, PRPF18, TRIM27, ZNF143, PDSS1, CD163, SLC35D2, SMARCA2, SLC19A3, COX8A, TEX10, TFCP2L1, RHOG, FAF2, TRPC7, NOX1, CHRNB1, MPZL1, STAM2, CFL1, TSPAN4, TMBIM1, SRSF2,
RNF10, GPR107, HERC2P3, CEP85, JAKMIP2, CALM1, ZNF180, SPTA1, HOXD1, PPP2R5D, PRMT2, TRIM10, OTUD3, H2AX, LIMD1, RFC2, UBE2D1, LOC100506469, TMEM121, TMX1, DELEC1, RAB7A, FLOT2, EMID1, CYP51A1,
PMF1, GORASP1, CEBPA, SLITRK5, AP1G1, CUL2, SH3TC1, SLC39A1, ALAS2, DNAJC6, ACOX1, BMPR1A, BRS3, CREBZF, HBB, GDAP2, ZCCHC4, PADI4, DGUOK, RAD21, CDR2, ACSS3, ZNF253, GET1, CA1,
NFE2L1, PGRMC1, FAM110D, DOLK, ALG6, TP63, LOC100093698, CNIH3, BMPR1B, AFF4, PRKAA1, NRIP1, SNTB1, MAN1A2, PHF8, GP5, KIAA0485, RHOV, MGAT4A, U2SURP, NKIRAS2, RPLP0, TSLIG2, DPH2, ZNF132,
LEPROT, SUPT3H, SIRT1, ZNF33B, SGK2, SP1, RHD, LSM12, TUBA1B, PSMB6, RNF5, TCF7L1, CHRM2, AMPD3, ILKAP, LARS2, TOR1AIP1, ACTR6, TLR3, ZKSCAN4, NUP50, KLHDC2, TP53BP2, PREX2, MMP27

Gene set: VIPR1 knockdown 96h A375
